# L-Eflornithine (monohydrochloride)_A498

Organism: Homo sapiens
Source: Harmonizome dataset Tahoe Therapeutics Tahoe 100M Perturbation Atlas
Set type: drug perturbation
Association: gene-drug perturbation associations by differential expression of gene following drug perturbation
Measurement: gene expression by RNA-seq

L-Eflornithine (monohydrochloride) perturbation in A498 cell line (Tahoe Therapeutics)

Increased expression (100):
- ASPH (aspartate beta-hydroxylase)
- GPC6 (glypican 6)
- CD44 (CD44 molecule (IN blood group))
- NRP2 (neuropilin 2)
- HSP90AB1 (heat shock protein 90 alpha family class B member 1)
- MYH9 (myosin heavy chain 9)
- EXT1 (exostosin glycosyltransferase 1)
- CALU (calumenin)
- NRIP1 (nuclear receptor interacting protein 1)
- FRMD4A (FERM domain containing 4A)
- NAV2 (neuron navigator 2)
- RAI14 (retinoic acid induced 14)
- SERPINE1 (serpin family E member 1)
- VEGFA (vascular endothelial growth factor A)
- CALR (calreticulin)
- FNDC3B (fibronectin type III domain containing 3B)
- VCL (vinculin)
- TRIO (trio Rho guanine nucleotide exchange factor)
- AKAP9 (A-kinase anchoring protein 9)
- PLK2 (polo like kinase 2)
- SPTBN1 (spectrin beta, non-erythrocytic 1)
- B2M (beta-2-microglobulin)
- P3H2 (prolyl 3-hydroxylase 2)
- ABCA1 (ATP binding cassette subfamily A member 1)
- HSP90B1 (heat shock protein 90 beta family member 1)
- SKAP2 (src kinase associated phosphoprotein 2)
- APLP2 (amyloid beta precursor like protein 2)
- KCNMA1 (potassium calcium-activated channel subfamily M alpha 1)
- MYOF (myoferlin)
- ZFP36L1 (ZFP36 like 1 zinc finger CCCH-type)
- SPARC (secreted protein acidic and cysteine rich)
- SMAD3 (SMAD family member 3)
- ADAM9 (ADAM metallopeptidase domain 9)
- SEPTIN9 (septin 9)
- HNRNPA2B1 (heterogeneous nuclear ribonucleoprotein A2/B1)
- ZBTB20 (zinc finger and BTB domain containing 20)
- BIRC6 (baculoviral IAP repeat containing 6)
- CRIM1 (cysteine rich transmembrane BMP regulator 1)
- APP (amyloid beta precursor protein)
- ADAM10 (ADAM metallopeptidase domain 10)
- CA12 (carbonic anhydrase 12)
- PAX8 (paired box 8)
- MSN (moesin)
- CENPF (centromere protein F)
- GOLGA4 (golgin A4)
- CMIP (c-Maf inducing protein)
- TTC3 (tetratricopeptide repeat domain 3)
- UACA (uveal autoantigen with coiled-coil domains and ankyrin repeats)
- ARRDC3 (arrestin domain containing 3)
- CANX (calnexin)
- DLG1 (discs large MAGUK scaffold protein 1)
- PBX1 (PBX homeobox 1)
- UGCG (UDP-glucose ceramide glucosyltransferase)
- APOL1 (apolipoprotein L1)
- TOP2A (DNA topoisomerase II alpha)
- PRRC2C (proline rich coiled-coil 2C)
- EPRS1 (glutamyl-prolyl-tRNA synthetase 1)
- TPM3 (tropomyosin 3)
- GLS2 (glutaminase 2)
- GOLGB1 (golgin B1)
- IQGAP1 (IQ motif containing GTPase activating protein 1)
- ZCCHC7 (zinc finger CCHC-type containing 7)
- ACBD3 (acyl-CoA binding domain containing 3)
- MT2A (metallothionein 2A)
- SEC31A (SEC31 homolog A, COPII component)
- RTN4 (reticulon 4)
- SRRM2 (serine/arginine repetitive matrix 2)
- TFPI (tissue factor pathway inhibitor)
- P4HB (prolyl 4-hydroxylase subunit beta)
- EGFR (epidermal growth factor receptor)
- UBC (ubiquitin C)
- AKAP13 (A-kinase anchoring protein 13)
- RNF220 (ring finger protein 220)
- IBTK (inhibitor of Bruton tyrosine kinase)
- TNS3 (tensin 3)
- STAT1 (signal transducer and activator of transcription 1)
- BIRC3 (baculoviral IAP repeat containing 3)
- SPAG9 (sperm associated antigen 9)
- ITGAV (integrin subunit alpha V)
- UBE2H (ubiquitin conjugating enzyme E2 H)
- LDHA (lactate dehydrogenase A)
- FNIP1 (folliculin interacting protein 1)
- PRKDC (protein kinase, DNA-activated, catalytic subunit)
- DOCK5 (dedicator of cytokinesis 5)
- ADAR (adenosine deaminase RNA specific)
- COG5 (component of oligomeric golgi complex 5)
- TPST1 (tyrosylprotein sulfotransferase 1)
- PLOD2 (procollagen-lysine,2-oxoglutarate 5-dioxygenase 2)
- AGAP1 (ArfGAP with GTPase domain, ankyrin repeat and PH domain 1)
- PALM2AKAP2 (PALM2 and AKAP2 fusion)
- PDIA6 (protein disulfide isomerase family A member 6)
- ITGB1 (integrin subunit beta 1)
- TPR (translocated promoter region, nuclear basket protein)
- ANKIB1 (ankyrin repeat and IBR domain containing 1)
- PTBP3 (polypyrimidine tract binding protein 3)
- RPL3 (ribosomal protein L3)
- RNF216 (ring finger protein 216)
- MSH6 (mutS homolog 6)
- MACF1 (microtubule actin crosslinking factor 1)
- KMT2C (lysine methyltransferase 2C)

Decreased expression (100):
- IGFBP3 (insulin like growth factor binding protein 3)
- GAPDH (glyceraldehyde-3-phosphate dehydrogenase)
- CXCL8 (C-X-C motif chemokine ligand 8)
- TMSB10 (thymosin beta 10)
- HSPB1 (heat shock protein family B (small) member 1)
- G0S2 (G0/G1 switch 2)
- RPS19 (ribosomal protein S19)
- RPL35A (ribosomal protein L35a)
- SLC7A11 (solute carrier family 7 member 11)
- CXCL3 (C-X-C motif chemokine ligand 3)
- AKR1B1 (aldo-keto reductase family 1 member B)
- RPS20 (ribosomal protein S20)
- CXCL2 (C-X-C motif chemokine ligand 2)
- QKI (QKI, KH domain containing RNA binding)
- DYRK1A (dual specificity tyrosine phosphorylation regulated kinase 1A)
- RPL19 (ribosomal protein L19)
- NFKBIA (NFKB inhibitor alpha)
- FOSB (FosB proto-oncogene, AP-1 transcription factor subunit)
- FTL (ferritin light chain)
- ATF3 (activating transcription factor 3)
- HSPA5 (heat shock protein family A (Hsp70) member 5)
- CD70 (CD70 molecule)
- NFKBIZ (NFKB inhibitor zeta)
- JUN (Jun proto-oncogene, AP-1 transcription factor subunit)
- TNFAIP6 (TNF alpha induced protein 6)
- RPLP1 (ribosomal protein lateral stalk subunit P1)
- IRF1 (interferon regulatory factor 1)
- FLNA (filamin A)
- GDF15 (growth differentiation factor 15)
- RPLP2 (ribosomal protein lateral stalk subunit P2)
- KLF6 (KLF transcription factor 6)
- GNAS (GNAS complex locus)
- ARF1 (ARF GTPase 1)
- MAP3K8 (mitogen-activated protein kinase kinase kinase 8)
- RPS16 (ribosomal protein S16)
- RPS8 (ribosomal protein S8)
- ELF3 (E74 like ETS transcription factor 3)
- LMNA (lamin A/C)
- NAMPT (nicotinamide phosphoribosyltransferase)
- UBB (ubiquitin B)
- DHX9 (DExH-box helicase 9)
- IER3 (immediate early response 3)
- PIM3 (Pim-3 proto-oncogene, serine/threonine kinase)
- GLIS3 (GLIS family zinc finger 3)
- CXCL1 (C-X-C motif chemokine ligand 1)
- RPS6 (ribosomal protein S6)
- ABI1 (abl interactor 1)
- ICAM1 (intercellular adhesion molecule 1)
- RPS5 (ribosomal protein S5)
- RPS27A (ribosomal protein S27a)
- NFATC2 (nuclear factor of activated T cells 2)
- HSPH1 (heat shock protein family H (Hsp110) member 1)
- HMGB1 (high mobility group box 1)
- PHLDA2 (pleckstrin homology like domain family A member 2)
- MARCHF6 (membrane associated ring-CH-type finger 6)
- TNFRSF10B (TNF receptor superfamily member 10b)
- RPS21 (ribosomal protein S21)
- FSCN1 (fascin actin-bundling protein 1)
- MLF1 (myeloid leukemia factor 1)
- ARIH1 (ariadne RBR E3 ubiquitin protein ligase 1)
- SEMA4B (semaphorin 4B)
- RPL28 (ribosomal protein L28)
- TPT1 (tumor protein, translationally-controlled 1)
- UBE2D3 (ubiquitin conjugating enzyme E2 D3)
- UBE2B (ubiquitin conjugating enzyme E2 B)
- RPL30 (ribosomal protein L30)
- FLNC (filamin C)
- RPS14 (ribosomal protein S14)
- RPLP0 (ribosomal protein lateral stalk subunit P0)
- MAFG (MAF bZIP transcription factor G)
- USP3 (ubiquitin specific peptidase 3)
- RPL11 (ribosomal protein L11)
- SLC25A5 (solute carrier family 25 member 5)
- GNB1 (G protein subunit beta 1)
- NOP58 (NOP58 ribonucleoprotein)
- RPL32 (ribosomal protein L32)
- UBE2I (ubiquitin conjugating enzyme E2 I)
- DENND2B (DENN domain containing 2B)
- RPL8 (ribosomal protein L8)
- TSC22D2 (TSC22 domain family member 2)
- FOS (Fos proto-oncogene, AP-1 transcription factor subunit)
- HERPUD1 (homocysteine inducible ER protein with ubiquitin like domain 1)
- RPL5 (ribosomal protein L5)
- ELL2 (elongation factor for RNA polymerase II 2)
- HMGA1 (high mobility group AT-hook 1)
- RRAD (RRAD, Ras related glycolysis inhibitor and calcium channel regulator)
- RPS2 (ribosomal protein S2)
- RPL9 (ribosomal protein L9)
- RPL36 (ribosomal protein L36)
- EIF2S3 (eukaryotic translation initiation factor 2 subunit gamma)
- ALDH1A1 (aldehyde dehydrogenase 1 family member A1)
- ZNF207 (zinc finger protein 207)
- INSIG1 (insulin induced gene 1)
- JAG1 (jagged canonical Notch ligand 1)
- CAMK1D (calcium/calmodulin dependent protein kinase ID)
- MLF2 (myeloid leukemia factor 2)
- NFKB1 (nuclear factor kappa B subunit 1)
- RPL38 (ribosomal protein L38)
- AKR1C1 (aldo-keto reductase family 1 member C1)
- RPL18 (ribosomal protein L18)
